CPC008 MCF7 6H-ncgc00242335-01-10.0
Homo sapiens, Enrichr library LINCS L1000 Chem Pert

Set type: genes differentially expressed after treatment with a drug or compound
Resource: https://clue.io/

Up-regulated or higher (65):
- ADCK2 (aarF domain containing kinase 2)
- ADH5 (alcohol dehydrogenase 5 (class III), chi polypeptide)
- AMT (aminomethyltransferase)
- AMZ2 (archaelysin family metallopeptidase 2)
- APEH (acylaminoacyl-peptide hydrolase)
- ASRGL1 (asparaginase and isoaspartyl peptidase 1)
- ATAD2 (ATPase family AAA domain containing 2)
- ATP11B (ATPase phospholipid transporting 11B (putative))
- ATP6V1E1 (ATPase H+ transporting V1 subunit E1)
- BCAT2 (branched chain amino acid transaminase 2)
- BLOC1S1 (biogenesis of lysosomal organelles complex 1 subunit 1)
- BSPRY (B-box and SPRY domain containing)
- C6orf62 (chromosome 6 open reading frame 62)
- CCL18 (C-C motif chemokine ligand 18)
- CCL25 (C-C motif chemokine ligand 25)
- CCR9 (C-C motif chemokine receptor 9)
- CDHR1 (cadherin related family member 1)
- CEP68 (centrosomal protein 68)
- CFH (complement factor H)
- CIB2 (calcium and integrin binding family member 2)
- CLDN7 (claudin 7)
- COL11A2 (collagen type XI alpha 2 chain)
- CTRB2 (chymotrypsinogen B2)
- DHRS2 (dehydrogenase/reductase 2)
- DICER1 (dicer 1, ribonuclease III)
- DLEC1 (DLEC1 cilia and flagella associated protein)
- DPM2 (dolichyl-phosphate mannosyltransferase subunit 2, regulatory)
- DR1 (down-regulator of transcription 1)
- DTL (denticleless E3 ubiquitin protein ligase adapter)
- DYRK1B (dual specificity tyrosine phosphorylation regulated kinase 1B)
- ENSA (endosulfine alpha)
- ERLIN1 (ER lipid raft associated 1)
- EXO5 (exonuclease 5)
- GBX2 (gastrulation brain homeobox 2)
- GHRHR (growth hormone releasing hormone receptor)
- HESX1 (HESX homeobox 1)
- HLTF (helicase like transcription factor)
- HSD17B11 (hydroxysteroid 17-beta dehydrogenase 11)
- HSP90B1 (heat shock protein 90 beta family member 1)
- HSPH1 (heat shock protein family H (Hsp110) member 1)
- IGFBP1 (insulin like growth factor binding protein 1)
- IGHM (immunoglobulin heavy constant mu)
- KIRREL1 (kirre like nephrin family adhesion molecule 1)
- MELK (maternal embryonic leucine zipper kinase)
- MIA2 (MIA SH3 domain ER export factor 2)
- NCK2 (NCK adaptor protein 2)
- PKP3 (plakophilin 3)
- PLS1 (plastin 1)
- PRB1 (proline rich protein BstNI subfamily 1)
- PTK2B (protein tyrosine kinase 2 beta)
- PTPRC (protein tyrosine phosphatase receptor type C)
- RASGRF1 (Ras protein specific guanine nucleotide releasing factor 1)
- RITA1 (RBPJ interacting and tubulin associated 1)
- SLC27A3 (solute carrier family 27 member 3)
- VWA7 (von Willebrand factor A domain containing 7)
- WDR26 (WD repeat domain 26)
- YJU2 (YJU2 splicing factor homolog)
- ZNF586 (zinc finger protein 586)
- ZNF783 (zinc finger protein 783)
- ZNF79 (zinc finger protein 79)
- ZNHIT2 (zinc finger HIT-type containing 2)
- ZNHIT3 (zinc finger HIT-type containing 3)
- ZNHIT6 (zinc finger HIT-type containing 6)
- ZPBP (zona pellucida binding protein)
- ZSCAN12 (zinc finger and SCAN domain containing 12)

Down-regulated or lower (43):
CHML, DNTTIP2, EIF5A, ALDH4A1, ARHGAP26, ZNF821, CCDC81, IDH3A, AAGAB, ARID5B, G6PC2, STX1A, SPAG7, CLEC7A, P2RY2, NPRL3, P2RY14, EFCAB11, ATF4, ARHGAP33, MARS1, COCH, HBB, CCNC, EIF1AX,
NPAS1, FOXG1, AAK1, ELOC, ALG8, MSRA, ARHGAP32, BRD3OS, ECEL1, ADCY9, SCRN1, EPAS1, CSNK1A1, NUCB1, ZNF10, LAPTM4A, CDK10, CCDC40
